# CPC014 ASC 24H-tretinoin-10.0

Organism: Homo sapiens
Source: Enrichr library LINCS L1000 Chem Pert
Set type: genes differentially expressed after treatment with a drug or compound
Resource: https://clue.io/

Up-regulated or higher (68):
ABCA5 ABCE1 ACOX1 ACSBG1 AKT1 AKT3 AKTIP ANAPC5 ARID4B BICD2 BLNK BLOC1S1 BOP1 BTNL2 CACNA1I CASP1 CCDC15 CCDC33 CCKAR CDKN2D CGREF1 CLTB CMAS COMT COX7A2
COX7B CRBN CROCCP3 CSPG4 DPT DTNA EPRS1 FBXO24 FDFT1 HAVCR1 HESX1 HTR3A HUS1 IFNA14 IGHM IMPG1 ITFG2 ITGB5 ITGB6 KCNA10 KCNA2 MAPRE3 MSH6 NCK2 NR0B1
NR0B2 NR3C1 NRCAM PMM2 PPP2R5D PRKG1 PTPRF PYY RAC2 TBC1D13 TCERG1 TJP1 TSEN2 ZNF787 ZNF79 ZNHIT3 ZNHIT6 ZSCAN12

Down-regulated or lower (49):
GNAI3, DSC3, PRCP, TRIM13, ZNF3, BHLHE40, ST6GAL1, WASHC3, C11orf71, SINHCAF, CLDN18, DUSP4, CDC14B, ENPP1, IGF2R, NTRK2, CNGB1, TMEM230, GRID2, CHPT1, BAG3, ATF4, GPAA1, DUSP3, LINC01565,
CEBPZ, DNTTIP2, ADGRB1, LAMA3, L1CAM, SGF29, ALDOB, BFSP1, ATP6V0E1, BAHD1, ABCC8, ATP6V0C, ZNF79, ALDH3A1, CCDC59, PHKA1, IRS4, ZNF821, ARMH3, EPS8L1, APOOL, AAK1, HAB1, EIF4B
